# GSE199606_6_v_0_csf2_mouse

Organism: Mus musculus (genes given as human orthologs)
Source: Harmonizome dataset RummaGEO Gene Perturbation Signatures
Set type: gene perturbation
Association: gene-gene perturbation associations by differential expression of genes across RNA-seq samples from NCBI GEO
Measurement: gene expression by RNA-seq

wt 4h lung sex female strain c57bl/6n treated ricin time (h) 4 wild type cells vs ko 72h lung sex female strain c57bl/6n treated ricin time (h) 72 csf2ra / cells (RummaGEO, )

Increased expression (37):
AK2, CLVS2, CPXM1, CRHBP, FAM50B, GALNS, GARIN4, H3C1, HOXD11, HS3ST5, HSF5, INA, MSC, MUC17, NAA10, NHEJ1, NKX3-1, NPY, NTPCR, NUP50, PGF, PGLS, PNMA8A, POLD4, PSRC1,
PVALB, SERPINB2, SH3BGRL3, SLC19A2, SLC20A1, SPEM3, SUN3, TERB2, THOC6, TMEM130, UAP1L1, WEE2

Decreased expression (28):
ZNF697, FMO2, TMEM59, APC, ACKR4, ARID2, ENPP4, CRYBG3, CLASP2, SLC26A4, KMO, SNTB1, RNASE2, PCDHAC1, GPRC6A, FABP1, PPTC7, CREBL2, GRAP2, APLP2, TSPAN2, WNT2B, CPM, ADGRA3, F7,
CCND2, MED22, ALCAM

Study: GSE199606
Link: https://rummageo.com/term-search?q=GSE199606
